Set: Newly Constructed Cascades Applied GSE73857 1
Species: Homo sapiens
Database: Enrichr library RNAseq Automatic GEO Signatures Human
Study: GSE73857
Set type: genes differentially expressed between conditions of a GEO RNA-seq study

Up-regulated or higher (250):
ABAT ABCA12 AC007325.2 AC016708.2 ACKR3 ADCY1 ADCY5 AGR3 AK7 AKR1C2 ANGEL1 ANO9 APPBP2 ARHGAP36 ARHGEF16 ARRDC1 ATP2A3 BCAS3 BICDL1 BMP7 BRIP1 BSPRY BTG2 C14orf132 C6orf141
CA2 CA4 CAMSAP3 CCDC120 CCDC170 CD24 CDH1 CDH3 CDKN2B CDS1 CGN CLDN3 COBL COL4A5 CORO1A CRABP1 CRACDL CXCL16 CXCR4 DCDC2 DCPH1 DDB2 DGKE DNAJA4 DOK7
DSP ELP2 EMC10 EML1 ENPP5 EPCAM EPHA7 EPN3 EPPK1 ERBB3 ERBB4 ERMP1 ESR1 ESRP2 EVL FBP1 FHDC1 FOCAD FOXA1 FREM2 GAL GARIN5A GATA3 GPC4 GPR27
GRAMD4P8 GREB1 GRHL1 GRHL2 GRIN1 GSC GSE1 H2AC25 H2BC21 HEATR6 HENMT1 HID1 HMCN1 HOOK1 HOXA5 HOXC11 HOXC13 HS3ST3A1 HS6ST3 HSPA1A IGF1R IGSF9 ILDR1 IQANK1 IRX2
IRX2-DT IRX4 ISOC1 ISYNA1 JAG2 KALRN KCNK6 KLHL9 KRT18 LARGE1 LDOC1 LHX1 LLGL2 LMX1B LONRF2 LPAR2 LRATD2 LRRC37A16P LSR LYPD3 MAL2 MAP7 MARVELD2 MARVELD3 MAST4
METRNL MGMT MID2 MPP7 MRPS21 MSX2 MTSS1 MUC1 MYB MYO1D MYO5B NBEA NBPF4 NCOA3 NDRG2 NECAB1 NEO1 NETO2 NHSL3 NMD3 NOTCH3 NPDC1 NPEPL1 NPY1R NRCAM
NRIP1 NTN1 OCLN OLFM1 OSR2 PARD6B PATJ PCDH1 PCDHA6 PCDHGA2 PFDN4 PIAS3 PIK3R1 PIK3R3 PLEKHA7 PLPPR5 POTEI PPL PPM1D PPM1L PREX1 PROM2 PRR15L PSMD6 PTPRK
PYCARD RAB11FIP4 RAB15 RAMP3 RASAL1 RBBP8NL RNF139 RNF223 RNF43 RP11-146B14.1 RP11-371A22.1 RP11-40A7.2 RPS6KB1 RTN4RL1 SACK1B SACK1H SDR42E1 SEMA4A SEMA4C SERINC5 SH3GLB2 SIDT1 SLC12A2 SLC16A14 SLC19A1
SLC24A3 SLC25A29 SLC27A3 SLC39A6 SLC9A2 SMARCD2 SPATA2L SPINT1 SPTSSB ST14 STARD10 STC2 SULF1 SULT2B1 SUSD4 SYT7 SYTL2 SYTL5 TBC1D9 TBX2 TC2N TFAP2C THNSL2 TMC4 TMEM150C
TMEM178B TMEM64 TOB1 TP53I11 TPD52L1 TRIM37 TRPS1 TSPAN13 TSPYL5 TSTD1 TTC39A TUBD1 TYW2 UGDH ULK2 UPK3B USP32 USP51 WWOX XBP1 ZFP3 ZIC1 ZNF117 ZSWIM5 ZYG11A

Down-regulated or lower (249):
ZNF655, ARHGEF2, FST, ADORA2B, PCNX4, KIAA0408, ANXA2, SPRY4, OAF, MAGEC1, MTND4P12, BTG3, PRKCA, MED1, PIK3CG, AKAP12, MYEOV, CDH4, SH3KBP1, IL7R, TMBIM1, MID1, SLC35G2, ANKRD1, VIM,
SRGN, AGPS, LAPTM5, ABLIM1, SYDE1, TNFRSF10D, ITGA5, LRRC8C, FSTL1, MSN, CCDC88A, NEDD4L, B4GALT5, PRNP, PLS3, COTL1, DCTD, MTCL1, NT5E, TIMM13, CNN3, SLC43A3, ANKRD33B, ACSL5, ENG,
MYL9, IGF2BP2, ZNF532, LDHB, TGFB1I1, TNFRSF21, BCL2L1, MCAM, GOLM1, SPRY2, CTSZ, UBASH3B, BRWD3, ADD2, ANK2, DNTTIP2, MDFIC, WNT5B, AKR1B1, LOXL2, KTN1, SPRED1, ASPH, AXL, ANTXR2,
XAGE1B, PNMA8A, ANTXR1, CASP4, STAT6, CFAP97, STAC, ZEB1, LRP12, FKBP10, RAI14, ARHGDIB, NABP1, KIRREL1, COL4A1, COLGALT1, MPRIP, CCBE1, TMEM71, SH2B3, SPANXC, ANXA5, FAM107B, ADAMTS12, SH3GLB1,
CCN1, MAGEC2, CDC42EP3, LAMB1, GNG12, TGFB2, RAC2, ARHGAP26, PRKD3, GALNT13, ANXA1, ANXA6, ARHGEF28, GBP3, BCAT1, CRIM1, EIF6, WDR35, CDCP1, ADAM9, RBMS2, PTPRM, RYR2, HYCC1, PTPN14,
AGPAT4, DDX60L, MMP14, ZNF644, ETS1, PHLDA1, MYO10, RPL5, GPX8, ZBTB18, RAB34, TMPRSS15, DR1, CAVIN1, APBA2, SPTBN1, SLC16A3, SPARC, MXRA7, NRG1, ARHGAP29, ARHGAP23, LIMCH1, SEPTIN11, EXT1,
CARD11, HMGA1, ACSL4, ITGB1, CLCN4, MET, CD320, NIBAN1, POFUT1, RTN4, CAPN2, TYW3, AFAP1L1, CSGALNACT2, MTCO1P12, UGT8, TGFBI, PDGFC, CDK15, TOMM34, ETV4, AP2B1, EVA1A, CHST11, ZC3H12C,
CLIP4, EPDR1, CTSC, PRKAA2, ZNF827, EPHA2, MAP7D3, MSRB3, ANXA3, GSDME, WWC2, LGALS3BP, ETV5, UQCC1, RCN1, WLS, LIX1L, FAM135A, FYN, IGFBP3, MCFD2, TMED5, FAT1, DUSP5, OSMR,
HPCAL1, ELK3, RNF145, KLHL29, UNC13D, HRH1, EMP1, ZNF702P, P3H2, IMPA1, TRABD2A, SLFN12, MICU3, VCL, GCNT2, FRMD6, ESAM, CEP170, GNB4, IKBIP, TINAGL1, KIFC3, CALD1, GFPT2, CD68,
STAMBPL1, CASP3, PDE10A, COL4A2, AC011043.1, YOD1, ACADM, GALNT2, PEG10, PHLDB2, SPANXB1, ALDH2, PYGL, CCDC82, PALM2AKAP2, TSPAN5, ZNHIT6, PLAU, SLC20A1, TLN1, EGFR, RTCA, DDAH1, POGLUT3
